Organism: Homo sapiens
Source: Harmonizome dataset CM4AI KOLF21J CRISPRi Gene Perturbation Atlas
Set type: gene perturbation
Association: gene-gene perturbation associations by differential expression of gene A following perturbation of gene B
Measurement: gene expression by RNA-seq

Increased expression (287):
PTTG2, CELF3, SCGB3A1, HCRTR1, CELA3A, HGF, TMEM151A, RIMBP2, AADACL3, LRRC56, LRRC52, MUC5B, SLC15A5, CD19, HEATR9, CTRC, ISM2, PRKAG3, HHEX, OR2A25, UPK3B, SOX7, CARD18, SLC5A1, FAM180A,
IYD, ZNF491, SCGN, GDNF, XCL1, RSPO3, MUC21, FAM216B, BMP5, HLA-DPA1, TMC2, OR4D9, CYP7A1, TNFSF4, KCNU1, ABCA4, CFAP54, STEAP4, TMEM121, COPZ2, PSCA, GRIA2, FBLN7, SERF1A, SLC9C2,
SPRR1B, TRPV6, CA9, GNAT3, MGAM2, OR2AJ1, LCN15, KCNE2, CLCF1, COXFA4L2, OPRM1, PNLIPRP1, VN1R1, LDB3, HEY1, FRG2C, FIMP1, PKD2L1, TMPRSS7, TMPRSS6, DOK7, GATA5, NECTIN4, DEPP1, CRACDL,
FAM90A12, ZC3H11C, CPNE8-AS1, H3C13, TMEM238L, TMEM272, LY6L, EZHIP, IQCN, CPHXL, VXN, CPLANE2, LEKR1, UBE2QL1, MLANA, TMEM236, COL6A6, GOLGA6L4, AXDND1, THPO, CHRD, ERVFRD-1, TEX101, IRF5, PCDHA7,
ACOT1, ACTL10, NPIPB9, SCRT2, HAPLN2, CNTN6, IL16, PXDC1, LRRC73, FAM131C, PTH, S100B, CCR4, FAM186A, RUNX3, TLR5, TLR3, RS1, PODN, LPAR5, DNAH10, GABRB1, EXTL1, RAD51AP2, GRK1,
C11orf91, DCLK3, KLF9, KLF1, F2RL2, TPSB2, TBXA2R, DNAH12, KCNA6, MYADML2, PRR15L, SHOX, NTSR2, TOPAZ1, CYBB, P2RX7, APOB, GFI1B, CCL27, CCL25, CSF2RB, ERICH4, ENTPD3, C22orf42, BAHCC1,
GPR149, SERPINB8, MEIS2, CASQ1, TM4SF19, ADAM12, SLC17A6, BTG4, SLC36A2, GOLGA8R, PHOX2B, CHST5, GOLGA6L6, LY6G6D, PDHA2, MUC17, SERPINA5, VWA3A, GATA6, EGR2, CTXN2, NT5DC4, SPHKAP, NTN5, CTSF,
PRTN3, UBXN10, DYTN, RASGRF1, TEX38, BPIFC, KCNJ16, C5orf46, RHAG, POPDC2, SHISA3, TMEM45B, GLT6D1, NKPD1, IRX3, TAS2R43, DHRS9, ACKR1, TPH1, FOXP3, SYTL4, PTCRA, NUTM2A, PITX2, POTEF,
NEURL2, AMBP, TTC29, HADHA, RPS15A, TTF1, PTPRN2, PPP1R1B, CDK5RAP2, FES, DUSP2, CHRNA4, FGF23, LHCGR, ARHGEF15, LUC7L2, RPL18, PLXDC2, TMUB2, RC3H1, FN3KRP, NACC1, HINT1, GEMIN4, ITPKC,
RNASET2, NUCKS1, RPS6, LRRC37A, DDR1, NHLRC1, FGF4, NCOR2, POLH, C9orf43, P2RY11, SMAD9, COCH, WDR26, CCS, ICAM4, MRPL9, ZIC5, UEVLD, ASCC3, UFM1, PCDHA13, CASP2, TYK2, MLLT10,
BCKDHA, TMEM59L, INVS, EHD4, SMARCB1, DPPA4, FRMD5, RPS3, YWHAB, PREB, PSMD4, DYNLL2, RPL35A, STAC, CBLB, STXBP1, FRRS1L, WRN, TKT, ZNF616, ZFP42, ERO1B, HMCES, AKAP13, TCHP,
ZDHHC21, ZNF613, RNF34, GPD1L, ZDHHC3, ASH2L, RBM18, SH3YL1, CHST3, SLC25A21, PLCD3, PIGH

Decreased expression (140):
- JOSD2 (Josephin domain containing 2)
- C1QL2 (complement C1q like 2)
- CYP26A1 (cytochrome P450 family 26 subfamily A member 1)
- RSPH1 (radial spoke head component 1)
- TSHR (thyroid stimulating hormone receptor)
- ELL3 (elongation factor for RNA polymerase II 3)
- FLNC (filamin C)
- OSBPL7 (oxysterol binding protein like 7)
- MPPED1 (metallophosphoesterase domain containing 1)
- IMPG2 (interphotoreceptor matrix proteoglycan 2)
- XKRX (XK related X-linked)
- RPA4 (replication protein A4)
- LMNTD2 (lamin tail domain containing 2)
- CD68 (CD68 molecule)
- HCST (hematopoietic cell signal transducer)
- RPL3L (ribosomal protein L3 like)
- GUCA1B (guanylate cyclase activator 1B)
- ADAMTS15 (ADAM metallopeptidase with thrombospondin type 1 motif 15)
- EFHB (EF-hand domain family member B)
- PTAFR (platelet activating factor receptor)
- ACOT6 (acyl-CoA thioesterase 6)
- LRG1 (leucine rich alpha-2-glycoprotein 1)
- MAP1LC3C (microtubule associated protein 1 light chain 3 gamma)
- CACNA1G (calcium voltage-gated channel subunit alpha1 G)
- C11orf86 (chromosome 11 open reading frame 86)
- TNFAIP6 (TNF alpha induced protein 6)
- GSG1 (germ cell associated 1)
- KCNG2 (potassium voltage-gated channel modifier subfamily G member 2)
- EFHC1 (EF-hand domain containing 1)
- VILL (villin like)
- ZGLP1 (zinc finger GATA like protein 1)
- GPRASP3 (G protein-coupled receptor associated sorting protein family member 3)
- TAFA3 (TAFA chemokine like family member 3)
- COL17A1 (collagen type XVII alpha 1 chain)
- SHISAL2A (shisa like 2A)
- FAM240C (family with sequence similarity 240 member C)
- PHYHIP (phytanoyl-CoA 2-hydroxylase interacting protein)
- IFI35 (interferon induced protein 35)
- GPR18 (G protein-coupled receptor 18)
- DENND2D (DENN domain containing 2D)
- ACTN2 (actinin alpha 2)
- IGSF22 (immunoglobulin superfamily member 22)
- SPMIP2 (sperm microtubule inner protein 2)
- OR56A1 (olfactory receptor family 56 subfamily A member 1)
- CCNA1 (cyclin A1)
- UROS (uroporphyrinogen III synthase)
- XPO7 (exportin 7)
- IL17RA (interleukin 17 receptor A)
- APBA3 (amyloid beta precursor protein binding family A member 3)
- SLC46A1 (solute carrier family 46 member 1)
- MYO15A (myosin XVA)
- RENBP (renin binding protein)
- HIVEP3 (HIVEP zinc finger 3)
- PABPC5 (poly(A) binding protein cytoplasmic 5)
- LTB4R (leukotriene B4 receptor)
- CHST14 (carbohydrate sulfotransferase 14)
- PTPRN (protein tyrosine phosphatase receptor type N)
- SMAD6 (SMAD family member 6)
- BRD3OS (BRD3 opposite strand)
- CEACAM1 (CEA cell adhesion molecule 1)
- SYMPK (symplekin scaffold protein)
- H4C4 (H4 clustered histone 4)
- ZNF606 (zinc finger protein 606)
- RORB (RAR related orphan receptor B)
- PIWIL2 (piwi like RNA-mediated gene silencing 2)
- GK5 (glycerol kinase 5)
- HSPA14 (heat shock protein family A (Hsp70) member 14)
- INTS13 (integrator complex subunit 13)
- RBP1 (retinol binding protein 1)
- HINT2 (histidine triad nucleotide binding protein 2)
- BMS1 (BMS1 ribosome biogenesis factor)
- TTC5 (tetratricopeptide repeat domain 5)
- H2BC10 (H2B clustered histone 10)
- CLDN23 (claudin 23)
- ATP13A3 (ATPase 13A3)
- HSPBAP1 (HSPB1 associated protein 1)
- RPL22L1 (ribosomal protein L22 like 1)
- SNORC (secondary ossification center associated regulator of chondrocyte maturation)
- FBXL2 (F-box and leucine rich repeat protein 2)
- JAK2 (Janus kinase 2)
- FILIP1 (filamin A interacting protein 1)
- GJC3 (gap junction protein gamma 3)
- RNF207 (ring finger protein 207)
- PRR19 (proline rich 19)
- TMEM233 (transmembrane protein 233)
- ELN (elastin)
- NBPF14 (NBPF member 14)
- YWHAZ (tyrosine 3-monooxygenase/tryptophan 5-monooxygenase activation protein zeta)
- TRDMT1 (tRNA aspartic acid methyltransferase 1)
- ARID3B (AT-rich interaction domain 3B)
- CCL26 (C-C motif chemokine ligand 26)
- RABGEF1 (RAB guanine nucleotide exchange factor 1)
- FMO5 (flavin containing dimethylaniline monoxygenase 5)
- TM6SF1 (transmembrane 6 superfamily member 1)
- MMP24 (matrix metallopeptidase 24)
- TMEM222 (transmembrane protein 222)
- DDX41 (DEAD-box helicase 41)
- BST2 (bone marrow stromal cell antigen 2)
- DYNLL1 (dynein light chain LC8-type 1)
- TBL1XR1 (TBL1X/Y related 1)
- EIF4ENIF1 (eukaryotic translation initiation factor 4E nuclear import factor 1)
- GAS6 (growth arrest specific 6)
- CACNA1E (calcium voltage-gated channel subunit alpha1 E)
- ATP6V0A2 (ATPase H+ transporting V0 subunit a2)
- DGCR8 (DGCR8 microprocessor complex subunit)
- NONO (non-POU domain containing octamer binding)
- TBC1D20 (TBC1 domain family member 20)
- ZDHHC22 (zDHHC palmitoyltransferase 22)
- VKORC1L1 (vitamin K epoxide reductase complex subunit 1L1)
- TPM1 (tropomyosin 1)
- CIB1 (calcium and integrin binding 1)
- INTS6L (integrator complex subunit 6 like)
- ZNF232 (zinc finger protein 232)
- CCND1 (cyclin D1)
- BUB1B-PAK6 (BUB1B-PAK6 readthrough)
- KCNC4 (potassium voltage-gated channel subfamily C member 4)
- CNOT10 (CCR4-NOT transcription complex subunit 10)
- TMED2 (transmembrane p24 trafficking protein 2)
- SELENON (selenoprotein N)
- OSBPL5 (oxysterol binding protein like 5)
- VPS33A (VPS33A core subunit of CORVET and HOPS complexes)
- IRAK1 (interleukin 1 receptor associated kinase 1)
- CFAP298 (cilia and flagella associated protein 298)
- RAD51AP1 (RAD51 associated protein 1)
- PCBP3 (poly(rC) binding protein 3)
- RARG (retinoic acid receptor gamma)
- NCF2 (neutrophil cytosolic factor 2)
- B3GALT4 (beta-1,3-galactosyltransferase 4)
- ZFPL1 (zinc finger protein like 1)
- UBAC2 (UBA domain containing 2)
- NLN (neurolysin)
- COPRS (coordinator of PRMT5 and differentiation stimulator)
- SIRT3 (sirtuin 3)
- SKA2 (spindle and kinetochore associated complex subunit 2)
- CTDNEP1 (CTD nuclear envelope phosphatase 1)
- UNC79 (unc-79 subunit of NALCN channel complex)
- SASH1 (SAM and SH3 domain containing 1)
- LPAR3 (lysophosphatidic acid receptor 3)
- STK38L (serine/threonine kinase 38 like)
- SLC4A7 (solute carrier family 4 member 7)

Gene set: ILF2
interleukin enhancer binding factor 2. The protein encoded by this gene is a transcription factor required for T-cell expression of the interleukin 2 gene. It also binds RNA and is an essential component for encapsidation and protein priming of hepatitis B viral polymerase. The encoded 45 kDa protein (NF45, ILF2) forms a complex with the 90 kDa interleukin enhancer-binding factor 3 (NF90, ILF3), and this complex has been shown to affect the redistribution of nuclear mRNA to the cytoplasm, to repair DNA breaks by nonhomologous end joining, and to negatively regulate the microRNA processing pathway. Knockdown of NF45 or NF90 protein retards cell growth, possibly by inhibition of mRNA stabilization. Alternative splicing results in multiple transcript variants. Related pseudogenes have been found on chromosomes 3 and 14. [provided by RefSeq, Dec 2014] (NCBI Entrez Gene Database, 3608)
